Organism: Homo sapiens
Source: Harmonizome dataset CM4AI KOLF21J CRISPRi Gene Perturbation Atlas
Set type: gene perturbation
Association: gene-gene perturbation associations by differential expression of gene A following perturbation of gene B
Measurement: gene expression by RNA-seq

Increased expression (275):
ALOX15, NPY5R, SFXN3, C19orf38, ARSF, OR51D1, ARSI, SFTPB, PCDH8, C1orf141, OR1L6, LCN15, PARP10, TUBB8, LILRB3, OR52A5, IL22RA2, NCMAP, TNFRSF6B, ZFP57, MBLAC1, CASP4, PEAR1, VSTM2A, CCL5,
HBA1, AIFM3, TMEM82, COPZ2, FAM9B, LHX1, FGF4, FGF6, PFKFB1, CYP4B1, OR5A2, WFDC13, ADAMTS18, ISLR2, CD226, SPINT4, SLC22A6, ADCYAP1, SETSIP, TBATA, SLC37A2, MPO, BMP2, BMP5, SULT6B1,
GALR3, KLLN, SPACA5, ITIH6, HIC1, ASCL5, SACK1A, CATSPERH, LTB4R2, ASB11, PKD2L1, ANO3, TMPRSS4, MIOX, MYPN, XKR3, HTR3E, LTB, IL16, PABPC1L2B, DDC, GIPC3, ZC3H11C, LOC124906010, LOC124904542,
MUCL3, TUBB8B, ODAPH, DIPK1C, AJM1, CFAP119, DNAAF8, GASK1B, SMIM41, GTSF1, MRPL30, CPED1, USH1G, ARHGDIB, TSSK4, CFHR3, GJA4, TMPRSS11D, TMPRSS11A, UPK3B, ZNF285, CD96, MYBPHL, IZUMO4, GDA,
C7orf57, MS4A13, LSP1, IFNL1, CFAP45, PRRT1, NHLRC1, TMEM235, CBLN3, DSG1, LTBP2, CFAP99, SCGN, ASCL1, BATF2, TCEA3, EDN2, RSPH10B2, DPRX, PTGIR, DNAJC12, KAZALD1, CAMK2A, OARD1, KRTAP5-11,
KCNK3, TMEM132E, CALML5, CALML6, PRSS57, ANKRD62, TSPAN32, SCGB1A1, TMEM204, BAIAP3, CTF1, WFDC9, ADAM7, APBB1IP, RIBC1, LGALS14, SLC25A31, C1orf105, PCDHAC1, ADAM18, C10orf105, GJC2, OR52N2, TRIM7, SEL1L2,
IDI2, EVPLL, IL1A, COL17A1, UNCX, HK3, SCNN1D, ACSBG2, B4GALNT1, DLX3, UPK1A, GRAP2, FITM1, CHRM4, PADI6, PADI3, ANKRD2, HHIPL2, NLRP7, DEFB134, IFNE, KCNJ10, LY6G5C, RGR, MSANTD1,
KCNK10, ACKR1, AHSG, C5AR2, SUN3, ARMC5, ZNF599, HTR1E, IQANK1, BAHD1, PTEN, PUS7, GCN1, IP6K1, ADGRV1, ANO9, HSF1, GULP1, NOCT, SYF2, HIP1, ZNF2, LRRC8D, BFSP1, KIF1B,
GUCY1B1, SUSD5, GPR87, CYB561D1, EPC2, MAST1, ALKBH3, NDUFAF7, HOGA1, LRRC3, FST, PIH1D2, ACOX2, ZNF93, SOS1, TIMP1, HOMER1, PPP1R7, MATN1, FIMP1, KCNJ11, LONP2, CHD9, SND1, USP15,
NUP210, P2RY14, TATDN1, AMD1, MAB21L1, ARL10, DCAF4, KANSL1, ZNF292, CDK10, HIPK3, FAM193A, FBXW8, PHIP, SMAD9, PLK2, CAV2, TRIB1, ATP11C, TMEM131, ASPH, MACF1, MRPS25, ZMYM4, GTF2H1,
ZNF655, RNF135, ZNF121, NBPF12, ARHGAP26, KRR1, EIF3C, LPCAT2, KIF7, PML, GNS, ALX3, TFCP2, ZRANB3, LRIG1, GSTO1, GOLGA6L10, HMG20A, SPCS1, ADARB1, RHOH, PARPBP, UHRF1, THBS2, CCNK

Decreased expression (175):
RXRB QTMAN SEC14L4 CRELD1 CCDC110 RENBP COLQ CYB561D2 CCKBR IGSF5 TIGD2 SHISA7 B3GNT3 GRIN2C TMC3 THSD1 HMX2 LRRC32 TMEM150B MAPK11 AZIN2 NAT16 MYRF OXER1 CLIC2
CBY3 KCNIP3 PABPC1L2A DLK1 IGSF22 MYZAP TAMALIN DEUP1 CFAP73 LIPT2-AS1 ADPRH TFEB SPI1 PGAM2 PDE6G DNAI2 PRB2 WSCD2 TSGA10IP BBS5 AGA-DT AQP5 ABCB4 SLA RELN
PCDH19 TCAP LAIR1 ORM2 FCER1G CD79B DPH1 TMEM130 LOC107985101 PTMA SDCBP2 ARSD KDM8 DUSP7 IFRD2 CDK2AP1 TMEM178B GPR171 HLA-DPB1 TPI1 TMEM106C ENTPD4 GTF2IRD2 FUOM KLHL4
ZC4H2 DLG2 TUBA1A ZNF664-RFLNA TLN1 ZNF362 ZNF157 RGS6 DESI2 MICU3 EFEMP2 CCDC88B USH1C MAGEE1 CLGN ITGA2 ZNF32 HSP90B1 ARK2C DMAP1 EEF1A1 SYNGAP1 RBKS GIPR APCDD1
STRA6 HID1 RPS14 KLHL10 RBFOX1 FANCL SCAND1 SLC25A14 BBIP1 P4HTM ATP5PD DEF6 PDE1C LANCL1 DOK5 NUP50 PNP MTFR2 RPL18A STAT1 KHDC1 NALF1 SLFNL1 TMEM234 IBA57
PCDHGA8 TBX6 TRPA1 HTR1A ADCY8 SLC22A23 PITPNM1 ABCG2 ENTREP3 NINJ1 AGO1 BTF3 CYCS KIAA0825 MCMDC2 PPP2R2C GRIK4 PHB1 KPNA4 RARRES1 MYO5B AAK1 VAMP4 PLEKHF2 GPC1
ZNF737 MTUS2 CSRP2 HNRNPAB PRELID3B NR2C1 WWOX AFAP1L2 ARF6 TIMELESS SIKE1 CDC40 RNF126 C2orf68 TRIQK TCOF1 LSM6 SP110 SLC20A2 PIGC RGS3 SLC16A5 RAP1B SCNN1A ZNF570

Set: NT5DC3
5'-nucleotidase domain containing 3.  (NCBI Entrez Gene Database, 51559)
